Organism: Homo sapiens
Source: Harmonizome dataset CMAP Signatures of Differentially Expressed Genes for Small Molecules
Set type: small molecule perturbation
Association: gene-small molecule associations by differential expression of gene following small molecule perturbation
Measurement: gene expression by microarray

Increased expression (100):
- PCDH12 (protocadherin 12)
- KCND3 (potassium voltage-gated channel subfamily D member 3)
- ARID4B (AT-rich interaction domain 4B)
- RERE (arginine-glutamic acid dipeptide repeats)
- HROB (homologous recombination factor with OB-fold)
- FST (follistatin)
- ADAM3A (ADAM metallopeptidase domain 3A (pseudogene))
- OSGIN1 (oxidative stress induced growth inhibitor 1)
- ABCA7 (ATP binding cassette subfamily A member 7)
- TRIM68 (tripartite motif containing 68)
- KRT19P2 (keratin 19 pseudogene 2)
- LOXL2 (lysyl oxidase like 2)
- CDKAL1 (CDKAL1 threonylcarbamoyladenosine tRNA methylthiotransferase)
- PCDH17 (protocadherin 17)
- FAIM2 (Fas apoptotic inhibitory molecule 2)
- H3C12 (H3 clustered histone 12)
- MAPK7 (mitogen-activated protein kinase 7)
- CLCN7 (Cl-/H+ antiporter 7)
- SLC9A5 (solute carrier family 9 member A5)
- TRBC1 (T cell receptor beta constant 1)
- RGS14 (regulator of G protein signaling 14)
- SLC15A1 (solute carrier family 15 member 1)
- FZR1 (fizzy and cell division cycle 20 related 1)
- CALD1 (caldesmon 1)
- OR2F1 (olfactory receptor family 2 subfamily F member 1)
- PSMD5 (proteasome 26S subunit, non-ATPase 5)
- CNTNAP1 (contactin associated protein 1)
- RPL35A (ribosomal protein L35a)
- TESMIN (testis expressed metallothionein like protein)
- TGFBR2 (transforming growth factor beta receptor 2)
- HLA-DPA1 (major histocompatibility complex, class II, DP alpha 1)
- THBD (thrombomodulin)
- OTOR (otoraplin)
- CD28 (CD28 molecule)
- JMJD6 (jumonji domain containing 6, arginine demethylase and lysine hydroxylase)
- OLFM1 (olfactomedin 1)
- SAMD4A (sterile alpha motif domain containing 4A)
- VSX1 (visual system homeobox 1)
- BGN (biglycan)
- GRM1 (glutamate metabotropic receptor 1)
- DMRT1 (doublesex and mab-3 related transcription factor 1)
- WIPI2 (WD repeat domain, phosphoinositide interacting 2)
- KIAA0040 (KIAA0040)
- UPB1 (beta-ureidopropionase 1)
- ICOS (inducible T cell costimulator)
- RBMS3 (RNA binding motif single stranded interacting protein 3)
- DNASE1L2 (deoxyribonuclease 1 like 2)
- SOX17 (SRY-box transcription factor 17)
- TFAP2A (transcription factor AP-2 alpha)
- PAPPA (pappalysin 1)
- STRN (striatin)
- ASTN1 (astrotactin 1)
- FAM13A (family with sequence similarity 13 member A)
- SLAMF7 (SLAM family member 7)
- PAK4 (p21 (RAC1) activated kinase 4)
- KLF1 (KLF transcription factor 1)
- BTN3A2 (butyrophilin subfamily 3 member A2)
- ZNF528 (zinc finger protein 528)
- LILRB3 (leukocyte immunoglobulin like receptor B3)
- NKX2-5 (NK2 homeobox 5)
- PCBP3 (poly(rC) binding protein 3)
- PALM (paralemmin)
- NPY (neuropeptide Y)
- PCSK6 (proprotein convertase subtilisin/kexin type 6)
- NT5M (5',3'-nucleotidase, mitochondrial)
- CST1 (cystatin SN)
- TSNAXIP1 (translin associated factor X interacting protein 1)
- DYNC2H1 (dynein cytoplasmic 2 heavy chain 1)
- HOXA4 (homeobox A4)
- SEMA4F (ssemaphorin 4F)
- PIGR (polymeric immunoglobulin receptor)
- CTSO (cathepsin O)
- PCDH1 (protocadherin 1)
- PVR (PVR cell adhesion molecule)
- SNAI2 (snail family transcriptional repressor 2)
- RBP4 (retinol binding protein 4)
- OSMR (oncostatin M receptor)
- TBC1D1 (TBC1 domain family member 1)
- ATXN8OS (ATXN8 opposite strand lncRNA)
- RAB7A (RAB7A, member RAS oncogene family)
- CALCR (calcitonin receptor)
- AFF1 (ALF transcription elongation factor 1)
- TNFSF18 (TNF superfamily member 18)
- EPS15L1 (epidermal growth factor receptor pathway substrate 15 like 1)
- ARTN (artemin)
- PRX (periaxin)
- PLEKHA2 (pleckstrin homology domain containing A2)
- CLCA2 (chloride channel accessory 2)
- MIR622 (microRNA 622)
- PHC3 (polyhomeotic homolog 3)
- GM2A (ganglioside GM2 activator)
- CNTNAP3B (contactin associated protein family member 3B)
- VGLL1 (vestigial like family member 1)
- LIMD2 (LIM domain containing 2)
- RUNX1 (RUNX family transcription factor 1)
- XYLT1 (xylosyltransferase 1)
- GPR21 (G protein-coupled receptor 21)
- BCL11A (BCL11 transcription factor A)
- MAPK14 (mitogen-activated protein kinase 14)
- SCGB1D1 (secretoglobin family 1D member 1)

Decreased expression (98):
- ADGRG2 (adhesion G protein-coupled receptor G2)
- AKAP12 (A-kinase anchoring protein 12)
- ALOX5AP (arachidonate 5-lipoxygenase activating protein)
- ANP32A-IT1 (ANP32A intronic transcript 1)
- ARHGAP45 (Rho GTPase activating protein 45)
- ARHGDIB (Rho GDP dissociation inhibitor beta)
- ASAP1-IT1 (ASAP1 intronic transcript 1)
- BMP4 (bone morphogenetic protein 4)
- CABYR (calcium binding tyrosine phosphorylation regulated)
- CAMKV (CaM kinase like vesicle associated)
- CAPN15 (calpain 15)
- CCNK (cyclin K)
- CCP110 (centriolar coiled-coil protein 110)
- CD53 (CD53 molecule)
- CDC42BPB (CDC42 binding protein kinase beta)
- CEP97 (centrosomal protein 97)
- CHRM3 (cholinergic receptor muscarinic 3)
- CLDN15 (claudin 15)
- CRY2 (cryptochrome circadian regulator 2)
- DGAT1 (diacylglycerol O-acyltransferase 1)
- DMTN (dematin actin binding protein)
- DNAJC28 (DnaJ heat shock protein family (Hsp40) member C28)
- DNMT3A (DNA methyltransferase 3 alpha)
- ELP6 (elongator acetyltransferase complex subunit 6)
- ENO2 (enolase 2)
- FAM131A (family with sequence similarity 131 member A)
- FGGY (FGGY carbohydrate kinase domain containing)
- FKBP5 (FKBP prolyl isomerase 5)
- FLJ11710
- GUSBP3 (GUSB pseudogene 3)
- H1-4 (H1.4 linker histone, cluster member)
- HELZ (helicase with zinc finger)
- HIRA (histone cell cycle regulator)
- HMOX1 (heme oxygenase 1)
- HOXC8 (homeobox C8)
- IFT140 (intraflagellar transport 140)
- INCENP (inner centromere protein)
- ITGA3 (integrin subunit alpha 3)
- ITPKB (inositol-trisphosphate 3-kinase B)
- KBTBD11 (kelch repeat and BTB domain containing 11)
- KCNS1 (potassium voltage-gated channel modifier subfamily S member 1)
- KDM5C (lysine demethylase 5C)
- KDM8 (lysine demethylase 8 (putative))
- LAMB3 (laminin subunit beta 3)
- LDHB (lactate dehydrogenase B)
- LRFN3 (leucine rich repeat and fibronectin type III domain containing 3)
- LYZ (lysozyme)
- MAGI1 (membrane associated guanylate kinase, WW and PDZ domain containing 1)
- MAP1S (microtubule associated protein 1S)
- MCOLN3 (mucolipin TRP cation channel 3)
- MICALL2 (MICAL like 2)
- MMP15 (matrix metallopeptidase 15)
- MPO (myeloperoxidase)
- MTCL1 (microtubule crosslinking factor 1)
- MUC3A (mucin 3A, cell surface associated)
- NEAT1 (nuclear paraspeckle assembly transcript 1)
- NOCT (nocturnin)
- NPIPB3 (nuclear pore complex interacting protein family member B3)
- NRSN2 (neurensin 2)
- NT5E (5'-nucleotidase ecto)
- OR7E156P (olfactory receptor family 7 subfamily E member 156 pseudogene)
- OTUB2 (OTU deubiquitinase, ubiquitin aldehyde binding 2)
- OVGP1 (oviductal glycoprotein 1)
- PMM1 (phosphomannomutase 1)
- PMP22 (peripheral myelin protein 22)
- POLL (DNA polymerase lambda)
- PROCR (protein C receptor)
- RAD54L2 (RAD54 like 2)
- RNF126P1 (ring finger protein 126 pseudogene 1)
- RNF19A (ring finger protein 19A, RBR E3 ubiquitin protein ligase)
- RPAP1 (RNA polymerase II associated protein 1)
- RPAP2 (RNA polymerase II associated protein 2)
- SDC3 (syndecan 3)
- SLC35C1 (solute carrier family 35 member C1)
- SMYD5 (SMYD family member 5)
- SNAPC2 (small nuclear RNA activating complex polypeptide 2)
- SPACA9 (sperm acrosome associated 9)
- SRD5A3 (steroid 5 alpha-reductase 3)
- SRGN (serglycin)
- STX1A (syntaxin 1A)
- SYT17 (synaptotagmin 17)
- TEAD3 (TEA domain transcription factor 3)
- TOM1 (target of myb1 membrane trafficking protein)
- TPST2 (tyrosylprotein sulfotransferase 2)
- TRAPPC14 (trafficking protein particle complex subunit 14)
- TRMU (tRNA mitochondrial 2-thiouridylase)
- TRPV1 (transient receptor potential cation channel subfamily V member 1)
- TSC22D4 (TSC22 domain family member 4)
- TTC33 (tetratricopeptide repeat domain 33)
- TUBG2 (tubulin gamma 2)
- USB1 (U6 snRNA biogenesis phosphodiesterase 1)
- VGF (VGF nerve growth factor inducible)
- ZBTB44 (zinc finger and BTB domain containing 44)
- ZNF227 (zinc finger protein 227)
- ZNF34 (zinc finger protein 34)
- ZNF428 (zinc finger protein 428)
- ZNF446 (zinc finger protein 446)
- ZNF768 (zinc finger protein 768)

Set: cinnarizine-3175
